# LJP005 BT20 24H-PD-0325901-3.33

Organism: Homo sapiens
Source: Enrichr library LINCS L1000 Chem Pert
Set type: genes differentially expressed after treatment with a drug or compound
Resource: https://clue.io/

Up-regulated or higher (27):
VTCN1, CFB, SERPINF1, IGL, THAP11, ELF3, BCL6, LCN2, APOL1, CSTA, DHRS2, PLAAT4, BLNK, CD24, IKZF1, PRKCD, IGKC, HMOX1, LOC100505650, TMT1A, H2BC5, TSC22D3, SLC16A3, LEFTY1, GLUL,
TMPRSS4, MX2

Down-regulated or lower (29):
- RFC2 (replication factor C subunit 2)
- SPRED2 (sprouty related EVH1 domain containing 2)
- ANXA3 (annexin A3)
- TM4SF1 (transmembrane 4 L six family member 1)
- ITGB5 (integrin subunit beta 5)
- PTGER3 (prostaglandin E receptor 3)
- CAB39 (calcium binding protein 39)
- F2RL1 (F2R like trypsin receptor 1)
- ETV1 (ETS variant transcription factor 1)
- AZGP1 (alpha-2-glycoprotein 1, zinc-binding)
- KRT6B (keratin 6B)
- PON3 (paraoxonase 3)
- EGR3 (early growth response 3)
- PHLDA2 (pleckstrin homology like domain family A member 2)
- CALML5 (calmodulin like 5)
- TFAP2B (transcription factor AP-2 beta)
- TIMP3 (TIMP metallopeptidase inhibitor 3)
- TCF7L2 (transcription factor 7 like 2)
- CD44 (CD44 molecule (IN blood group))
- PLK2 (polo like kinase 2)
- SFRP1 (secreted frizzled related protein 1)
- MALL (mal, T cell differentiation protein like)
- TUBB2A (tubulin beta 2A class IIa)
- CCND1 (cyclin D1)
- PMP22 (peripheral myelin protein 22)
- CD81 (CD81 molecule)
- NFIB (nuclear factor I B)
- PHLDA1 (pleckstrin homology like domain family A member 1)
- HPGD (15-hydroxyprostaglandin dehydrogenase)
